Thymopentin_NCI-H460
Homo sapiens, Harmonizome dataset Tahoe Therapeutics Tahoe 100M Perturbation Atlas

Thymopentin perturbation in NCI-H460 cell line (Tahoe Therapeutics)

Set type: drug perturbation
Association: gene-drug perturbation associations by differential expression of gene following drug perturbation
Measurement: gene expression by RNA-seq

Increased expression (100):
PDE4D, GBE1, FNDC3B, EFNA5, EPB41L3, DST, MCL1, ATP2B1, AGAP1, PDE10A, AUTS2, ADAMTS6, EEF1A1, ESYT2, KDM6A, PRELID2, PDE3A, VMP1, PSD3, PTPN12, KMT2E, STARD4, TTC28, COL5A2, NCAM1,
PTEN, IMMP2L, ELL2, IFIT2, SMOC1, P3H2, PITPNC1, PCBP3, PPFIBP1, MGAT5, NBEAL1, ERRFI1, CRIM1, SLC2A13, NBAS, GPC6, AKAP13, TPM3, NGLY1, HIVEP2, ITGA2, ZEB2, RPL3, TGFBR1, COPA,
ZFC3H1, CHD1, MTR, FAM13A, AKT3, LSAMP, TENM3, FMNL2, MACF1, FNIP1, MAP7, MKLN1, TNFAIP3, UBA6, MSN, CHD1L, ZNF638, TFPI, ANO6, ATP13A3, TNIP1, SOD2, DOCK5, SSBP2, MYH9,
SDK1, PAG1, MAP4K4, AVL9, GIGYF2, FNDC3A, COL4A6, PICALM, LIMCH1, SUCO, DOCK4, RNF145, TAF15, PTPRM, WARS1, HELZ, PHF21A, TBC1D8, DNER, RICTOR, SRPK2, MYCBP2, NFAT5, MAML3, CDC73

Decreased expression (100):
GAPDH, TMSB10, FN1, HSPA5, TPT1, RPS6, HSP90B1, CYP1B1, FTL, CD55, RPLP1, PTMA, RPL26, RPS19, RPL12, RPL31, EIF1, TFPI2, RPS8, RPL37A, RPS24, RPL23, RPS3, MT2A, RPL35A,
RPL19, RPL9, TXNRD1, ACTG1, VIM, RPL7A, RPL11, RPS12, RPLP0, GNAS, RPL34, RPL36, HLA-B, RPS29, RPL13A, RPLP2, RACK1, NDRG1, RPL32, S100A10, BZW1, RPL36A, RPS23, ABL2, SLC25A5,
RPL38, SLC7A11, S100A6, SPOCK1, TNPO1, LDHA, NUCKS1, POLR2A, RPS4X, RPS21, NCOA7, RPL35, HNRNPH1, NAP1L1, HSPD1, B2M, RPS27, EIF4A1, RPS16, HSP90AA1, RPL37, SERPINE2, CDH11, RPS25, DDX5,
VDAC1, WSB1, LOC112694756, RPS13, DDIT4, ISG15, MDM2, RPS5, RPS14, SMYD3, SLC25A6, AKR1C1, ABCC2, TAF1D, ARF1, RPS27A, RPS11, RPL28, RPL5, SRGN, RPL18, SQSTM1, RPS15, IER3, RPS17
